Organism: Homo sapiens
Source: Harmonizome dataset Tahoe Therapeutics Tahoe 100M Perturbation Atlas
Set type: drug perturbation
Association: gene-drug perturbation associations by differential expression of gene following drug perturbation
Measurement: gene expression by RNA-seq

Increased expression (100):
HSP90AB1, EEF2, ITGB1, LOC112694756, SERPINB2, SLC2A3, PCBP2, RPL3, TPM3, SRRM2, HNRNPA1, ERO1A, RPS3, EEF1A1, CPOX, GABARAPL1, HSPA8, EIF4H, LDHB, CLDND1, TPI1, NDUFV2, RPS12, HSPA9, PRRC2A,
SESN2, AP2M1, HDGF, YBX1, EIF4G1, PLEC, SET, ERRFI1, POTEF, HLA-A, TXNRD1, EIF4B, PNN, SLC25A6, RACK1, HMGA1, NACA, RHOA, MCL1, ARRDC3, CCT7, BNIP3L, PDIA6, MED13L, FLNA,
RAB6A, PRKAR1A, SF3B1, DNAJC5, FXR1, RPS26, MSH6, RPS4X, MYH9, CCT2, RPS2, NFE2L1, XPO1, NUP58, UBA6, HUWE1, TBK1, RPL27, SDHA, PDK4, SYNCRIP, CEP250, SSRP1, PKM, CALR,
RPL7, NCOR2, NONO, ATXN2L, BNIP3, TCP1, PPP1R15A, CEP192, RPL29, DSPP, TMBIM6, PABPC1L, PFN1, FKBP4, FASN, MSN, ADAM9, ATP11B, ENO1, POLR2B, PABPC1, GASK1B, FOSL1, GNPDA1, FHIP1A

Decreased expression (100):
- SEMA3A (semaphorin 3A)
- NLGN1 (neuroligin 1)
- GAPDH (glyceraldehyde-3-phosphate dehydrogenase)
- PDE4D (phosphodiesterase 4D)
- PCDH7 (protocadherin 7)
- MMP12 (matrix metallopeptidase 12)
- SMURF2 (SMAD specific E3 ubiquitin protein ligase 2)
- CELF2 (CUGBP Elav-like family member 2)
- VIM (vimentin)
- RAB7A (RAB7A, member RAS oncogene family)
- NAP1L1 (nucleosome assembly protein 1 like 1)
- AREG (amphiregulin)
- ZNF804A (zinc finger protein 804A)
- TAS2R14 (taste 2 receptor member 14)
- ANKRD12 (ankyrin repeat domain 12)
- DLC1 (DLC1 Rho GTPase activating protein)
- DPYD (dihydropyrimidine dehydrogenase)
- PTMA (prothymosin alpha)
- TMSB10 (thymosin beta 10)
- ADIPOR2 (adiponectin receptor 2)
- EHBP1 (EH domain binding protein 1)
- LRRTM4 (leucine rich repeat transmembrane neuronal 4)
- SLC38A2 (solute carrier family 38 member 2)
- MYL12B (myosin light chain 12B)
- PPP6R3 (protein phosphatase 6 regulatory subunit 3)
- ERBB4 (erb-b2 receptor tyrosine kinase 4)
- EIF4G3 (eukaryotic translation initiation factor 4 gamma 3)
- ROBO2 (roundabout guidance receptor 2)
- FUS (FUS DNA/RNA binding protein)
- USP34 (ubiquitin specific peptidase 34)
- SLC7A11 (solute carrier family 7 member 11)
- JMJD1C (jumonji domain containing 1C)
- DST (dystonin)
- HMGA2 (high mobility group AT-hook 2)
- CUBN (cubilin)
- ASH1L (ASH1 like histone lysine methyltransferase)
- TBL1XR1 (TBL1X/Y related 1)
- MYPN (myopalladin)
- RIMS2 (regulating synaptic membrane exocytosis 2)
- STARD4 (StAR related lipid transfer domain containing 4)
- SCD (stearoyl-CoA desaturase)
- TPT1 (tumor protein, translationally-controlled 1)
- ERBIN (erbb2 interacting protein)
- AP3B1 (adaptor related protein complex 3 subunit beta 1)
- DCBLD2 (discoidin, CUB and LCCL domain containing 2)
- BCHE (butyrylcholinesterase)
- ZSWIM6 (zinc finger SWIM-type containing 6)
- GPHN (gephyrin)
- EDARADD (EDAR associated via death domain)
- TFPI (tissue factor pathway inhibitor)
- BIRC3 (baculoviral IAP repeat containing 3)
- HSPA5 (heat shock protein family A (Hsp70) member 5)
- LRPPRC (leucine rich pentatricopeptide repeat containing)
- MTAP (methylthioadenosine phosphorylase)
- AHNAK (AHNAK nucleoprotein)
- NABP1 (nucleic acid binding protein 1)
- SEMA3C (semaphorin 3C)
- AFF4 (ALF transcription elongation factor 4)
- RBM39 (RNA binding motif protein 39)
- BPTF (bromodomain PHD finger transcription factor)
- ARL6IP1 (ARL6 interacting reticulophagy regulator 1)
- RAB10 (RAB10, member RAS oncogene family)
- H1-0 (H1.0 linker histone)
- TEAD1 (TEA domain transcription factor 1)
- SYT1 (synaptotagmin 1)
- ACBD6 (acyl-CoA binding domain containing 6)
- TAF1D (TATA-box binding protein associated factor, RNA polymerase I subunit D)
- HERC4 (HECT and RLD domain containing E3 ubiquitin protein ligase 4)
- NFAT5 (nuclear factor of activated T cells 5)
- SNCA (synuclein alpha)
- RASAL2 (RAS protein activator like 2)
- HDAC9 (histone deacetylase 9)
- SETD5 (SET domain containing 5)
- ZNF217 (zinc finger protein 217)
- HSP90B1 (heat shock protein 90 beta family member 1)
- LOC102724023 (glutamine amidotransferase class 1 domain containing 3B)
- IGF2BP2 (insulin like growth factor 2 mRNA binding protein 2)
- SOS1 (SOS Ras/Rac guanine nucleotide exchange factor 1)
- MYL12A (myosin light chain 12A)
- RPS24 (ribosomal protein S24)
- ATF6 (activating transcription factor 6)
- TTC3 (tetratricopeptide repeat domain 3)
- GNB1 (G protein subunit beta 1)
- ROCK2 (Rho associated coiled-coil containing protein kinase 2)
- DHX36 (DEAH-box helicase 36)
- CDK6 (cyclin dependent kinase 6)
- BRAF (B-Raf proto-oncogene, serine/threonine kinase)
- CLDN1 (claudin 1)
- PTGES3 (prostaglandin E synthase 3)
- ZNF638 (zinc finger protein 638)
- ERC1 (ELKS/RAB6-interacting/CAST family member 1)
- ANKRD17 (ankyrin repeat domain 17)
- SMC4 (structural maintenance of chromosomes 4)
- RTN3 (reticulon 3)
- NF1 (neurofibromin 1)
- ANKHD1 (ankyrin repeat and KH domain containing 1)
- SPAG9 (sperm associated antigen 9)
- ADGRG6 (adhesion G protein-coupled receptor G6)
- BDP1 (BDP1 general transcription factor IIIB subunit)
- CEP112 (centrosomal protein 112)

Gene list: Phenytoin (sodium)_A-427
Phenytoin (sodium) perturbation in A-427 cell line (Tahoe Therapeutics)
